Sperm competition involved genes, PMC6753916 (Table1)
Homo sapiens, Enrichr library Table Mining of CRISPR Studies

Study: PMC6753916
Set type: hits from tables of published CRISPR screens

Genes (12):
- PKDREJ (polycystin family receptor for egg jelly)
- ACR (acrosin)
- CATSPER1 (cation channel sperm associated 1)
- CRISP1 (cysteine rich secretory protein 1)
- PKD2 (polycystin 2, transient receptor potential cation channel)
- CDC14A (cell division cycle 14A)
- SIL1 (SIL1 nucleotide exchange factor)
- DNAH3 (dynein axonemal heavy chain 3)
- PRKAR1A (protein kinase cAMP-dependent type I regulatory subunit alpha)
- SPR (sepiapterin reductase)
- DNAI2 (dynein axonemal intermediate chain 2)
- RAB2A (RAB2A, member RAS oncogene family)
